Organism: Homo sapiens
Source: Enrichr library LINCS L1000 Chem Pert
Set type: genes differentially expressed after treatment with a drug or compound
Resource: https://clue.io/

Up-regulated or higher (102):
ABCA5, ADAMTS7, ADCY2, ADCYAP1, ADGRV1, AK2, ANKRD26, ANP32A, AP2S1, APEH, APOE, ARHGEF7, ASRGL1, ATXN2L, BIK, BTN2A2, C11orf71, C2CD5, C5, CA4, CACNB2, CARMIL1, CBLL1, CCDC59, CCR9,
CD47, CD6, CDC14A, CDK1, CFH, CGREF1, CLN5, COPZ2, CPNE3, CPNE6, CREB3L1, CTBP2, CYP51A1, DDX31, DNAJC6, DPM2, DTNA, EDEM3, EPOR, ERG, ESR1, FN1, GFAP, GPR22, GUCY1B1,
HAVCR1, HDAC6, HEMK1, HNF4A, HOXA10, HSD17B11, HUS1, ICAM3, IFNA2, IGFBP1, INSL4, KLF3-AS1, MNAT1, MPIG6B, NPHP4, NUDT7, PDK3, PHKB, PITPNM1, PKP3, POLR1HASP, PREPL, PTGDR, PTK2B, RAD50,
RHOV, SLC14A2, SNCA, SOX11, SPACA9, TANC2, TCF12, TNK2, TRIM13, UBE2C, VWA7, WWOX, ZNF787, ZNF79, ZNF839, ZNF84, ZNF93, ZNHIT1, ZNHIT3, ZNRF4, ZP2, ZPBP, ZRSR2, ZSCAN12, ZSCAN16,
ZYX, ZZEF1

Down-regulated or lower (76):
RAB31, DNPH1, KNOP1, COPZ1, ARHGEF4, BCAT2, DDX17, DNAJB5, CD47, HFE, COL10A1, NUP62, AGK, PPP1R16B, LRP3, ID2, ATP6V1D, CCNP, MAPKAPK5, DAXX, QTMAN, GTF2IRD1, GPATCH3, GRK5, ANKRD10,
NPRL2, CUL9, COL5A1, HROB, ARHGEF40, ACAA2, TAFAZZIN, ATP5MJ, APOOL, ANK1, CKLF, EIF2B3, EML3, ASGR2, MYO10, DLGAP5, APC2, NGRN, CAMK2B, ABCC8, CNOT4, CEBPZ, TSSK2, ADK, MAPK13,
ID4, PUF60, GFI1B, IGF2R, GORASP2, CTNND1, ALDH4A1, EEF1A2, NR2E3, CTSE, DEFB1, KLHL21, COL4A3, GRIN1, PRR5, SKIC2, APPBP2, DNM1, ACOT7, CEP290, CREBBP, COMT, EDN1, ZNF10, OXCT1,
DDR1

Gene set: CPC006 EFO27 6H-importazole-60.0
